Organism: Homo sapiens
Source: Enrichr library LINCS L1000 Chem Pert
Set type: genes differentially expressed after treatment with a drug or compound
Resource: https://clue.io/

Up-regulated or higher (117):
RNASE1, INSIG1, FDPS, GOLGA8A, MOAP1, PKD1P1, ATP9A, CST1, SQLE, CDKN1C, BASP1, IDI1, RSRP1, TFPI2, NEU1, LGALS8, LPIN1, PAWR, PDE4C, SEMA3C, PEG10, TM4SF1, LDLR, FADS1, GATA2,
STX16, IRS2, CITED2, GOLGA8B, SORL1, ZNF292, CCNG2, ECM1, PSD3, CDK19, PTGS2, PILRB, PDGFD, MSMO1, CTSA, COMP, NPTX2, ZNF91, IFITM1, KIF13B, ZNF83, ABCC4, ZMIZ1, GPX4, IDS,
NSG1, WSB1, DUSP4, LDOC1, CPE, ZKSCAN1, SELENOP, TM7SF2, DHCR7, GUSBP3, FDFT1, DHCR24, GATAD1, ENO2, SLC25A6, ITGA3, GSPT2, SAT1, DMTF1, PTN, TRIB2, PRKD1, DCLK1, ACAT2, CYP51A1,
SCD, MLPH, IGFBP3, CACNA2D2, CD55, MAOA, ACSL3, ZMYND8, MAFF, SLC14A1, DNAJC6, ENPP2, SC5D, CPA3, BCAM, RAP1GAP, NPIPB3, GJA1, SPATA20, OSBPL10, FXR1, HP, ALDOC, RPL31, SULT1A1,
HBP1, CSNK2A2, PDZD2, LSS, CAMLG, KDM6A, HMGCR, TPP1, AMIGO2, BNIP3L, HMGCS1, LOC100272216, P4HTM, ST6GALNAC5, PRSS21, CHI3L1, ATP8A1

Down-regulated or lower (145):
ADGRG6, AKR1C3, APOBEC3B, ASF1B, ATAD2, BIRC5, BUB1, CCNA2, CCNE2, CDC25A, CDC42, CDC45, CDC6, CDCA3, CDCA4, CDK1, CDK2, CENPM, CENPU, CEP55, CHEK2, CHPT1, CKS1B, CLIC4, COTL1,
CTPS1, CXCL10, CXCL8, DDIT4, DHFR, DHRS2, DIO1, DKK1, DLGAP5, DSCC1, DTL, EIF4EBP1, EXO1, EZH2, FANCI, FEN1, FOXM1, GABRP, GBP1, GINS1, GINS2, GLIPR1, H2AX, H4C3, HAT1,
HMGB2, IGKC, IGKV1-5, IGL, IL7R, IMPA2, KIF20A, KRT7, KYNU, LMNB1, LMO4, LSM4, LTF, MAD2L1, MAL, MCM10, MCM2, MCM3, MCM4, MCM5, MCM6, MCM7, MELK, MGP, MKI67,
MTHFD2, MYBL1, MYBL2, MYCBP, NCAPG2, NDC1, NEIL3, NEMP1, NQO1, NREP, NTRK2, NUP205, NUP93, NUSAP1, PALLD, PARP2, PBK, PCK2, PCLAF, PCNA, PHGDH, PIK3R3, PLK1, PLK4, PNP,
POLE3, PPIF, PRC1, PSAT1, PSENEN, PSPH, RACGAP1, RAD51, RAD51AP1, RANBP1, RBBP8, RCAN1, RFC2, RFC3, RFC4, RFC5, RFX5, RGS1, RMI1, RNASEH2A, RRM2, SERPINF1, SFRP1, SHCBP1, SMC2,
SMC4, STAT1, STC2, STMN1, TACSTD2, TCN1, TDP1, TIMELESS, TK1, TMPO, TPD52L1, TPX2, TRIP13, TSPAN13, TUBG1, TYMS, USP1, VRK1, ZWILCH, ZWINT

Set: LJP006 LNCAP 24H-JW-7-24-1-10
